CPC006 PC3 24H-l-690,330-10.0
Homo sapiens, Enrichr library LINCS L1000 Chem Pert

Set type: genes differentially expressed after treatment with a drug or compound
Resource: https://clue.io/

Up-regulated or higher (10):
ATF4, DNTTIP2, GNL3L, ENPP1, EIF4B, GCLC, ADH5, CDC14B, CLN5, ADCY9

Down-regulated or lower (19):
ADAMTS7, ATF1, CALU, CCND1, DIPK2B, DLEC1, DTNA, HAVCR1, HNRNPH3, IL6ST, ITM2B, KIF18B, NR0B1, NR0B2, NTRK2, WWOX, ZNF783, ZNHIT3, ZNHIT6
